tinidazole-3896
Homo sapiens, Harmonizome dataset CMAP Signatures of Differentially Expressed Genes for Small Molecules

Set type: small molecule perturbation
Association: gene-small molecule associations by differential expression of gene following small molecule perturbation
Measurement: gene expression by microarray

Increased expression (98):
ABHD18, AGFG1, APAF1, APC, APOC1, ARHGEF6, ASIC1, ATP6V0A2, BIN1, C1orf54, CACNA1I, CACNB1, CEACAM1, CEACAM7, DKFZP434C153, DNAJA4, DNAJC24, DPF1, DRD2, DUSP4, EPB41L4A, EPN2, FOXP3, GK, GPR137,
GRIP2, GSK3A, H2AX, H3-4, HDAC6, HERC4, HPS4, IFI27, IFI6, IFIT1, IGHM, INHBE, ITGA2B, ITGB4, ITGB6, ITPR2, KCNN2, KCTD12, KRT9, L1CAM, LCOR, LMAN1, LRP12, LRRC17, MAF,
MAPKAPK2, MDM2, MLLT3, NCDN, NEAT1, NFATC1, NR1D2, NSUN7, OR1D2, PACS1, PARVA, PDE10A, PDE12, PHF20L1, PIK3CD, PIP5K1A, PLCH1, POU3F4, PRKG2, RAB14, SAYSD1, SCN10A, SFTPD, SH3BP1, SLC16A4,
SLC17A7, SLC7A8, SMAD1, SNHG14, SPATA2L, SPN, SUN1, TESMIN, TIMELESS, TIMP3, TLX2, TMPRSS4, TRAPPC11, TRPC1, TSC2, TTLL5, UBXN1, VPS13B, WASL, WDFY3, ZNF362, ZRSR2P1, ZSCAN12

Decreased expression (98):
ABCA7 ATP6V0A4 CCDC85C CD82 CDK6 CNR2 CPLANE2 CPSF7 CSTA CYP2B7P DAAM2 DDX51 DGAT1 DLL3 DPY19L1P1 ENO3 FAT4 FBXO31 FLJ22184 FMOD GADD45G GAMT GNG4 GNG7 GPR39
GRTP1 HCN2 HIVEP3 HTR1E IBSP IL1RAPL2 IRS4 ITGA10 ITGA3 ITGA5 KDM8 KLHL25 KLK8 KRT13 LINC03124 LRP2 LYL1 MAGEB2 MAOB MAPKBP1 MTHFD2L MUC3B MYO1F NALF1 NBR2
NKAIN1 NPPA NPTX1 PGLYRP4 PGR PITPNM1 PMCH POMT2 RAB40AL RALGPS2 RCN1 RHBG RND1 RNF43 SEMA7A SERPINB8 SLC25A23 SLC41A3 SLC7A9 SLC9A1 SLC9A5 SMARCD3 SOAT2 SPON2 SYBU
TAB1 TCP10L3 TCTN2 THNSL2 THRB TICAM1 TMEM40 TMEM8B TMPRSS3 TRIM36 TSGA10 TUBA3C TUT1 VIPR1 VPS9D1 WDR62 WNT16 XAB2 XDH YY2 ZNF219 ZNF639 ZSWIM1
